PPARG V290M DOMNEG MOUSE GSE11870 CREEDSID GENE 1726 UP
Mus musculus (genes given as human orthologs), ChEA3 benchmark signatures

Content: genes that go up after a single transcription factor is knocked out, knocked down or overexpressed (GEO study)

Genes (312):
ABRACL, ACE, ACKR3, AHNAK2, AIMP2, AKR1A1, ALDH3A2, AMDHD2, ANAPC2, ANXA3, AP2M1, APRT, AQP1, ARHGDIA, ARHGDIB, ARL6IP5, ARPC4, ASNS, ATF4, ATP5F1E, ATP6V1F, AURKAIP1, B4GALT1, BHLHE40, BIRC5,
BLVRB, BSG, CAPN2, CAPZA1, CARHSP1, CASP4, CCDC59, CCL2, CCL7, CCN3, CCND1, CCNYL1, CCT2, CCT7, CDCA4, CDK1, CDK4, CDKN1A, CDR2L, CEP85, CH25H, CHMP2A, CKAP4, CKS2, CLU,
CNN2, COA3, COL4A1, COPE, COPS4, COPZ2, COX14, COX6B2, COX6C, COXFA4L2, CPT1A, CRIP1, CRIP2, CRISPLD2, CRLF1, CSF1, CSNK2B, CST6, CSTB, CTPS1, CTSH, CUTA, CYB5R3, CYBA, DAD1,
DAP, DAP3, DHRS1, DMAC1, DNPEP, DUSP4, DUSP6, ECM1, EGR2, EHD1, EIF3I, ELOB, ELOVL1, EMILIN2, ENO1, EREG, ERGIC3, FAM162A, FLOT1, FMNL3, FOXG1, FXYD5, GAPDH, GARS1, GATAD1,
GBA1, GFPT2, GLMP, GLOD4, GLRX, GNAI2, GNG12, GOLM1, GORASP2, GPR176, GPX1, GPX7, GSTO1, H2BC13, HARS1, HCFC1R1, HEXA, HINT1, HMGA2, HPSE, HSD11B1, HTRA2, ICAM1, IER3, IL33,
IMPDH2, INF2, ITIH2, ITM2C, JPT1, KCTD11, KDELR3, KLK8, KPNA2, KRTCAP2, LAYN, LCN2, LDHA, LGALS3, LITAF, LOXL1, LOXL3, LRG1, LRRC75A, LRRC8A, LXN, MACROD1, MAFF, MANF, MAP2K1,
MCFD2, MCUB, MEDAG, METTL3, MGAT1, MGMT, MMP19, MMP3, MOB3A, MPZL1, MRPL13, MRPL52, MRPS21, MRPS24, MSRB1, MT1A, MYO1H, NAXD, NDRG4, NDUFA12, NDUFA5, NDUFB6, NDUFC1, NDUFS6, NDUFV2,
NEK9, NGF, NIBAN2, NME1, NNMT, NR2F1, NUCB1, NUDT3, NUPR1, OAF, ODC1, P3H3, PAFAH2, PAM16, PARP3, PCNA, PDCD5, PERP, PET100, PGAM1, PGD, PGK1, PGRMC2, PHGDH, PKM,
PLA1A, PLAC8, PLD3, PLIN2, POFUT2, POLD4, POLR2L, POMGNT1, PPP1R14B, PPP1R18, PRC1, PRDX2, PRDX6, PRELID1, PRELP, PRICKLE3, PRKCSH, PRKG2, PSAT1, PSENEN, PSMB5, PSMC4, PSMC5, PSMD6, PSMD8,
PTGR1, PTX3, PXDC1, PYGL, REEP5, REXO2, RNASEH2C, RNH1, RPL31, RPL36, RPL8, RPN2, RRAS2, RRM2, S100A16, S100A4, S1PR3, SARS1, SBSN, SCPEP1, SDC4, SEC61G, SELENON, SELENOW, SERPINB2,
SERPINE1, SFXN3, SH3BGRL3, SHISA5, SIL1, SIPA1L2, SIVA1, SLC2A1, SLC39A1, SLC39A7, SMDT1, SNRNP27, SNRPE, SNX3, SNX7, SOCS5, SPP1, SQOR, SRA1, SRM, STEAP1, STS, SURF4, TBCD, TFPI2,
TGM2, THBD, THY1, TIMP1, TINAGL1, TMA7, TMBIM1, TMED10, TMEM198B, TMEM208, TMEM256, TMEM35A, TMEM45A, TMEM50B, TMOD1, TNFAIP1, TNFRSF12A, TOMM6, TPI1, TPM2, TRAPPC1, TSPAN4, TSPAN5, TSPO, TUBA1C,
TUBA4A, TUBB2A, TUBB2B, TUBB6, TXNDC5, UBE2C, UBL7, UFC1, VAT1, VPS28, WDR83OS, XPNPEP1
